Organism: Homo sapiens
Source: Harmonizome dataset NIBR DRUG-seq U2OS MoA Box Gene Expression Profiles
Set type: drug perturbation
Association: gene-drug perturbation associations by differential expression of gene following drug perturbation
Measurement: gene expression by RNA-seq

Increased expression (2):
APRT RHOG

Gene list: BE-82-MI84_10uM
Dose=10uM, Pamidronic Acid, Farnesyl Pyrophosphate Synthase Inhibitors targeting FDPS (Novartis, 4674)
Link: https://pubchem.ncbi.nlm.nih.gov/compound/4674
